Organism: Homo sapiens
Source: Enrichr library LINCS L1000 Chem Pert
Set type: genes differentially expressed after treatment with a drug or compound
Resource: https://clue.io/

Up-regulated or higher (114):
TBC1D9, MFAP5, LAMP3, CD9, SCNN1A, SLC39A6, IL7R, TNC, IKZF1, GUK1, CFD, FOLR1, F2R, MXRA5, GPNMB, BLNK, GOLGA8A, IFRD2, GRB14, SLC67A1, CSGALNACT1, SEMA3C, SERPINF1, POSTN, FRY,
COBLL1, EFEMP1, MEIS1, PAX8, XIST, ATP2B1, MYO5C, GPX3, SFRP1, COL4A5, ADH1B, FBLN1, STC1, SFRP4, NOS3, LAGE3, FHL1, PARP8, CCL8, DUSP4, COL11A1, FAS, PALLD, ERBB4, ESR1,
AQP3, DHRS2, SCGB2A2, CA12, IL6, BANK1, FMO2, SPARCL1, CILP, BCL11A, HIP1, DST, NTS, COL18A1, ARAP2, IDE, PAN2, IFIT1, CTSV, RNASET2, HSD11B1, REEP5, TM7SF2, TNFSF10, EGR1,
CCN2, MMP9, GUCY1B1, RAB25, NFKB2, PILRB, FOSB, CXCL14, CSRP2, FOS, IL1R1, AMFR, ASPN, LAMP5, MAN1A1, RRAGD, HERC5, TGFA, ADRB2, CCL20, EGR3, GUCY1A1, TSPAN7, VAV3, COL10A1,
SCD5, PTGS1, LTBP1, CRIM1, HOPX, TYROBP, EXPH5, ISG15, GADD45B, SERPING1, MDFIC, PLIN1, RLIG1, RPL31

Down-regulated or lower (131):
ABL1, ACLY, ADGRG2, ARHGEF2, ATF4, ATG3, B4GALT1, BLMH, BLVRA, BTG1, CCNA2, CCNB2, CD163, CDC20, CDC25B, CEACAM5, CEACAM6, CLTC, COA3, CRK, CTBP2, DDIT4, DDX3Y, DKK1, DLK1,
DNAJB1, DNAJC12, DNAJC7, EEF1D, EIF1, EIF2S2, EIF5A, EIF6, FCGBP, FDFT1, FGFR2, FHL2, FOSL1, FOXJ3, GABRP, GPX2, H1-0, H2AZ1, HK1, HMOX1, HNRNPA2B1, HNRNPD, HOXA10, HSP90AB1, HSPA5,
HSPA8, ID1, IER5, IGFBP4, IGHD, IGHM, IGKC, IGKV1-5, IGL, IGLJ3, ILF2, INHBB, IRS2, IVNS1ABP, JCHAIN, KPNA2, KRT15, KRT23, LASP1, LDLR, MAFF, MALL, MAPKAPK2, MARCKS, MCL1,
MID1, MKI67, MKNK2, MLLT11, MME, MMP7, NRN1, NUP62, OLFM4, PACSIN2, PCNA, PEG10, PHLDA1, PLK1, PLXND1, POU2AF1, PROM1, PSMA7, PSMB2, PSMB4, PSMD11, PSMG1, PTBP1, PUF60, RAE1,
RAN, RIN2, RPS4Y1, S100P, SCAND1, SFPQ, SLC16A3, SLC2A3, SLC38A2, SMC4, SOX9, SRSF1, STC2, STIP1, TCN1, TFAP2C, TIPARP, TNFRSF10B, TOP2A, TPX2, TRAM2, TUBB, TUBB4B, TXLNA, TXNRD1,
TYMS, U2AF1, UBE2C, USP22, XBP1, YWHAE

Gene list: LJP005 HS578T 24H-CGP-60474-3.33
